Gene set: ULK-101_CFPAC-1
Species: Homo sapiens
Database: Harmonizome dataset Tahoe Therapeutics Tahoe 100M Perturbation Atlas
Description: ULK-101 perturbation in CFPAC-1 cell line (Tahoe Therapeutics)
Set type: drug perturbation
Association: gene-drug perturbation associations by differential expression of gene following drug perturbation
Measurement: gene expression by RNA-seq

Increased expression (100):
FNDC3B, HSP90AB1, B2M, APLP2, SPTBN1, MAP4K4, HSP90B1, NPM1, HIVEP2, MCL1, PITPNC1, PCBP2, CTNNA1, LOC102724023, LAMA4, CXCL8, PABPC1, ARIH1, IGF2BP2, PTPN12, ZSWIM6, SGMS2, PKM, ITGA2, HNRNPC,
SRP54, SERPINA1, HSP90AA1, AKAP12, AKAP13, VMP1, ENO1, JMJD1C, PICALM, FOS, ABL2, EREG, HMGA1, SPAG9, HMGA2, MACF1, RCOR1, DCBLD2, SFTPA2, GRB10, TSC22D2, SH3KBP1, BNIP3L, ERN1, UBC,
MAML2, FAM107B, KRT19, SPDYA, SEPTIN9, HELZ, TXNIP, PPARD, VEGFA, LDHA, SLC2A1, FGD6, CANX, ETS1, POTEF, EZR, KYNU, RAB7A, JUN, NFKB1, ZFP36L1, NR3C1, P4HA1, RUNX1, TIPARP,
MT1E, ADAM9, LAMC2, DTNA, LRBA, BAZ1A, CALM1, FUT8, YWHAZ, AKAP9, INPP4B, MYO1E, FOSL1, MYO10, CCNL1, FHIP1A, CRIM1, SERPINB1, UBA6, EIF5, TPM3, MORF4L2, EPAS1, UBASH3B, ARL5B

Decreased expression (100):
PTMA, TPT1, HLA-B, LAMB3, MMP7, MT2A, GAPDH, ERO1A, ACTG1, SEMA4B, CP, RPL35A, FTL, RPS29, MT1X, TM4SF1, SCD, BICC1, APOL1, GCC2, WSB1, SYNE2, RRBP1, ITGB1, MUC4,
RPL11, NUCKS1, LASP1, RPS27A, PLAU, IFIT3, PLAT, BMPR2, RPLP2, RPL38, FAM162A, KLF6, RPL37A, PCDH7, RPLP1, RPS6, ZMYND8, TMSB10, AHNAK2, PARP14, TGFB2, PTTG1IP, NT5C2, RPS25, RPL34,
CD2AP, RPS19, EXT1, RPS16, IER3, IRF2BP2, NTN4, RPS21, ANXA4, FDPS, SOX4, NCKAP5, FBXO34, RPL36, RPL23, HLA-C, QSOX1, RAD51B, IRAK3, PTPRK, NPEPPS, NDRG1, SLC16A3, APOL2, ZBTB20,
B4GALT5, NLGN1, EIF5B, NIPBL, IFI16, TCF25, MKI67, ADAM8, DEK, HMGB1, RPL13A, IFIH1, XAF1, RPL31, TMEM165, TMPRSS4, CFDP1, KPNB1, CNRIP1, H3-3B, FUS, GABARAPL2, CTNND1, EIF1, SEC62
